GAK knockdown 96h HEPG2
Homo sapiens, Enrichr library L1000 Kinase and GPCR Perturbations

Set type: genes differentially expressed after knockdown, knockout, mutation or overexpression of the named gene
Resource: https://clue.io/

Up-regulated or higher (300):
KLHL21, MAGEB3, ZNF839, PROP1, CCHCR1, DLGAP1, HR44, HLCS, KLF8, HLA-DOA, BRSK2, EXO5, ZSCAN2, PRKD1, KNL1, HEYL, CCDC30, SLC24A1, SH2D3C, COQ8B, GLRA1, PPIEL, GJA5, TBC1D2B, SYN2,
OR2H2, RPS2P45, B3GAT1, EP400, R3HDM1, VSX1, HOXD9, ZNF84, BCORL1, KDM8, CHRNB4, TLX2, MAST1, LPAR2, CEBPE, FBXW4P1, ADGRG3, VEZT, PHKG2, FETUB, TEX15, ESS2, GRM7, GFOD2, TNNI3K,
CRHR1, PLA2R1, KIF26B, IL36A, ZBP1, PAPOLG, GYPE, IL33R, FLJ11292, BBS10, KCNG1, ARC, TRMT9B, BORCS8, LOC647070, FAM182B, NPHP1, INHA, PTPRS, MSL3, GLP1R, LOC399491, GUCY1B2, TRMT44, OR7C1,
FRMPD4, MED25, PSG1, TERT, PDGFB, MSI1, TAS2R8, LINC01558, RECQL5, TMEM94, CRYBA4, KIAA1661, GALR2, TAS2R9, DBF4B, SIRT3, MROH9, DUSP7, ZC3H7B, DTNB, ATXN8OS, METTL2B, GID4, RAD21L1, KCNB2,
IGSF9B, NFKB2, DDR1-DT, AMELX, DNAH17, PWP2, NOVA2, CDX4, KIR2DS5, F2RL3, SIGLEC8, HCRTR1, ATOH1, XCR1, TRHR, OR1F2P, GNRHR, FBXL18, DMC1, H4C13, SCAMP5, RUNX2, SYCE1L, MTOR, NTN3,
ZNF613, FLT4, LRRC14, CACNG5, RARS2, GPR173, C6orf15, LRIT1, NAB2, VENTXP1, DHX16, TBX5, FAM224A, ELP6, MEGF8, PIDD1, RNF44, IGHG1, SLC22A13, DRD3, FSTL4, OTOF, AP4S1, GPR4, IFT54,
SCN8A, BFSP2, GABRA4, HESX1, LOC100294145, MGC4859, ADAM22, PHF24, CNGB3, PDE6A, COLQ, EPM2A, KDM6B, SSTR3, ULK1, MYH15, SRF, POU3F3, CHRNA10, RAB40A, CADM3, ZNF117, POM121L2, RS1, GP5,
IFNA6, PCDHA2, ADAMTS20, GLI1, PDZD7, KRTAP5-9, PCDHB8, PRKAR1B, ZNF589, REEP2, TRAV8-3, TACR1, ZFR2, DCAKD, ULBP1, LOC100130741, MAGIX, ZNF235, SEMA3D, B4GALNT1, L3MBTL1, ZFTRAF1, NLGN3, WBP4, FAM193B,
LOC257152, SCN10A, VRTN, TBC1D29P, OXCT1, XRCC3, ZCWPW1, POU6F2, OR7E19P, SYT5, PDE7B, ZNF132, LOC100130331, B3GALT1, KALRN, FCAR, DIAPH2-AS1, GCK, EGR1, CCDC57, CACNA1I, LOC441204, SPATA31C2, VHL, IL5RA,
CHRNA4, POU6F1, PCDH11Y, NPY2R, ANKRD26, CPLANE2, RIC3, IKZF1, DPY19L1P1, MTRF1L, FKRP, OR2B6, GNL3LP1, RHO, PHAF1, ROS1, MAGI2, TCP10L3, NT5M, GPR75, SEMA4F, BBS9, NPFF, CYP2U1, MMP1,
DOC2A, PRAMEF11, LOC100131510, CACNA1G, UCP3, PRMT8, LOC100505960, LTB4R, IP6K2, KCNA4, PCDH11X, INSRR, ACOXL, OR2B2, MAPK8IP3, AFDN, S1PR2, ZBTB7A, BPY2, NPAP1, KIR2DL5A, CCDC82, KIAA0408, MAPK11, DLX6,
MYCT1, ADRA1A, AFF2, PCDHGA11, LOC100287483, SLC1A7, IGH, SP3P, RGS6, GRIN2A, PRDM14, SPICE1, BPNT1, RNF5, NEU2, PCYT1B, RRP1B, NAG18, TBX1, DTX3, BTN2A3P, HLA-DQB2, ELAC1, OR7A10, KCNJ14

Down-regulated or lower (300):
ABCB8, ABCC9, ABRAXAS2, ACKR5, ACTB, ACTG1, AGPAT3, ALK, ANGEL2, ANGPT4, ANKRD2, ANKRD49, ANXA7, AP1AR, APC, API5, ARFGEF2, ARHGAP1, ARHGEF10L, ARMH3, ARPP19, ARSB, ART1, ASAH1, ASB7,
ASMT, ASNSD1, ATG10, ATMIN, B4GALT4, BMP3, C14ORF56, CACNG1, CALCR, CALM2, CAPN11, CBX8, CCDC134, CCIN, CCNE1, CELA3A, CFL1, CHRD, CLOCK, CNOT9, COMMD9, COPA, CRY2, CSF2, CSF2RA,
CSTF1, CYB561D2, CYP2A13, CYP3A43, DDB1, DDX28, DEPDC5, DHX58, DRG1, E2F4, EEF1A1, EHMT1, EIF4G2, ELF2, ELK4, EPS15L1, ERH, EXOSC2, EYA4, FAM120A, FAM32A, FAM66D, FAM76A, FASTKD2, FGF16,
FGF6, FLJ20712, FNDC3A, FOXN2, FTL, GABRB2, GAPDH, GBX1, GDAP1L1, GDF15, GET1, GGNBP2, GIPR, GLB1L, GOSR2, GPATCH1, GPATCH4, GPD2, GPR107, GPR45, GSTCD, GUCA1B, H2AC15, H2AC4, H2BC11,
H2BC13, H4C1, HACL2, HADHA, HFE, HNF1A, HOXA6, HOXC5, HS3ST3B1, HSBP1, HTR1D, IFNA7, IKZF5, INSIG1, INSL6, JMJD4, KBTBD4, KHNYN, KIAA0509, KIF25, KIT, KLHL35, KRT19P2, KRT37, KRT83,
KRT85, LILRA1, LOC440434, LONRF3, LRP5L, LRTM1, MAPKAPK5-AS1, MC3R, MED4, MGMT, MRM2, MRM3, MRPL44, MRPL9, MRPS14, MTHFR, MTMR8, MTNR1B, MYNN, MYO19, NAGA, NAGLU, NDST1, NENF, NFRKB,
NIF3L1, NR6A1, NRP2, NUP50, OAZ3, ODAD2, OPRM1, OR5I1, OR6A2, OR7A17, OXA1L, P2RX2, P2RY2, PATZ1, PBRM1, PCDHGA9, PEPD, PEX12, PGM5, PIP5K1A, PIWIL2, PKDREJ, PLCB2, PLEKHA6, POLDIP3,
POLR3C, POLR3F, POU3F4, PPFIBP2, PPIA, PPIL6, PPP1R2C, PRCP, PRDM5, PRLH, PRRC1, PRRG2, PRSS1, PSMB5, PSMD9, PTBP3, PUS7L, PYGO1, RAB30, RAB3D, RAD51, RGS12, RHBG, RLBP1, RNF121,
RNF185, RNPEP, RPL19, RPL23A, RPL27, RPL29, RPL30, RPL32, RPL39, RPL39L, RPL41, RPL9, RPLP0, RPLP1, RPS10, RPS13, RPS15A, RPS18, RPS20, RPS23, RPS27, RPS29, RPS3A, RPS4X, RPS6,
RPSA, RRP7A, SARDH, SEMA7A, SETDB1, SGCD, SHPK, SIGLEC7, SLC20A2, SLC35A2, SLC35F6, SLC39A9, SLC45A2, SLC49A3, SLC66A1, SLC7A4, SLIT3, SNU13, SNX2, SNX27, SOCS6, SOCS7, SPART, SPECC1L, SQSTM1,
SRBD1, SRRD, ST3GAL4, ST8SIA2, STAG1, STRN, SUCLG2, TBC1D1, TBL1Y, TFAP4, TFIP11, TMED1, TMED7, TMEM39A, TMF1, TNXB, TOLLIP, TPT1, TRAF2, TRAPPC2L, TSKS, TXNRD3, UBA3, UBC, UBOX5,
URI1, USP24, USP48, VPS11, WDR55, WNT16, WWC2, XYLB, YIF1B, YIPF2, ZBTB14, ZC3HAV1, ZCCHC4, ZFR, ZFYVE9, ZIC4, ZNF236, ZNF287, ZNF408, ZNF442, ZNF460, ZNF480, ZNHIT2, ZNHIT3, ZSCAN12
